Screen: Cell-essential genes in PF-382
Species: Homo sapiens
Database: BioGRID ORCS
Description: To identify gene hits at an FDR < 0.05, ORCS estimated FDRs for the CERES Avana dataset using customized gold-standard positive and negative sets of genes. The custom positive set included genes essential in at least 90% of cell lines in both the CERES Avana dataset (PMID:29083409) and the 10 lines included in Bertomeu et al. (PMID:29038160). The custom negative set included genes essential in zero cell lines from one of the two datasets and in <=10% of the other dataset.
Cells: PF-382 (Lymphoma or Leukaemia Cell Line)
Setup: Timecourse, 21 Days
Phenotype: cell proliferation
Library: Avana (CRISPRn, knockout, Cas9)
Format: Pool, negative selection
Genes scored: 17670
Analysis: CERES
Hit criterion: Score.2 (FDR) < 0.05
Study: Meyers RM (2017), PMID 29083409

Hits (1706):
SNRPD1, MASTL, SMU1, RAN, YARS1, TRMT112, CDC123, GINS2, CDK7, HNRNPK, POLR2L, POLR1C, NEDD8, RBM14, PHF5A, PPWD1, DYNLRB1, CTPS1, PSMA1, SNRPB, CHEK1, DBR1, SNRPF, YRDC, PSMA6,
DTYMK, AIRIM, SARS1, EIF2S1, WEE1, RPL37, RPLP2, POLR3A, CENPN, PRC1, EEF2, KIF11, DPAGT1, RABGGTB, MAK16, ATP6V1F, CDIPT, RPL12, ESPL1, ETF1, PSMA2, SNRNP200, NARS1, TUBB, RPL18,
METTL16, PSMB5, TBC1D3C, MMS22L, MIS18A, PSMB3, PRPF8, RRM2, VCP, ARL2, RPS20, RUVBL1, PUF60, POLR1A, RPL23, PSMD7, PSMA4, XAB2, SF3B4, RNGTT, NCBP2, LUC7L3, CDK1, ATP6V0C, SBDS,
HSPA9, VPS25, SMARCB1, AARS1, ATP6V1B2, CHAF1B, TXN, SF3A1, TONSL, RBM22, TRNT1, PELP1, LRR1, ANAPC11, RPL14, CDC23, LYRM4, RCC1, GINS1, CDC16, INTS11, LSM2, PFDN2, NELFB, EIF4A1,
SNU13, LTO1, UBL5, WDR55, PRPF19, UTP4, KPNB1, PPP4C, PSMD14, POLR3H, MTBP, RACK1, PWP2, GGPS1, TIMM10, SPOUT1, RPL7, GUK1, CDC45, POLR2J, SAE1, BUB3, NUDT21, TARS1, ANKLE2,
WDR18, NIP7, SRP54, SYS1, DDX55, RRM1, PRMT1, DTL, LARS2, CCT3, DONSON, PRPF31, TXNL4A, ATP1A1, ACTL6A, RPL5, RPS29, WDR82, DDB1, CIAO1, SEPHS2, KARS1, GAPDH, AURKB, DNM2,
FARSB, RPL8, TOP2A, RPS16, ALG11, HARS1, RPL10A, DDX49, PDRG1, DUT, POLR2E, U2AF1, PCNA, RSL24D1, POLR3B, WDR77, MTPAP, CLNS1A, NCBP1, XPO1, PPP2CA, SNRPE, DDX54, NEDD1, RPS9,
CTCF, SEH1L, MED8, RPS11, SSU72, ATP2A2, CLP1, RPL11, ELOB, CARS1, SNRPA1, CHMP6, ADSL, PAFAH1B1, ISCU, RPP21, BIRC5, RAD21, COPB2, ABCE1, GINS4, RPL19, POLR2A, MARS2, DNAJC9,
RABGGTA, CDC27, PCBP2, ERH, PSMA5, DDX10, SDHB, CCT4, PRPF38A, AHCY, POLR1B, BANF1, U2AF2, DHODH, TINF2, EIF4A3, AP2M1, FEN1, DDX56, MRPL21, NUTF2, MYC, RPS6, NUF2, SRSF2,
SARS2, CHD4, ALDOA, MCM5, TAMM41, ZPR1, RPL4, TEN1, EIF3A, NOP58, TSR1, SF3B3, PRELID1, SNAPC5, GTF2A2, TTC27, CPSF4, SF3A2, YARS2, UBE2M, WDR12, GTPBP4, ATP6V0B, PRIM1, GPN2,
YJU2, PSMA3, SF1, DHDDS, POLE, POLR3K, TUBG1, RPS15A, RPS13, NACA, OSGEP, SNRNP35, SOD1, PLK1, RPL18A, DNAJC17, HNRNPH1, RPL17, PRPF6, BUD23, RRP12, SNRPD2, DDX47, YKT6, BRIX1,
CDCA8, SF3B5, POLR2B, NMT1, SDE2, EIF2B3, ISY1, PAK1IP1, CTDP1, MTREX, TRAPPC3, EIF3CL, COA7, TOMM22, SRSF3, RTCB, UBE2I, IARS1, INTS3, EIF3I, PRMT5, RFC2, GET3, TBCB, METTL14,
ACSL3, TRAIP, NCAPG, CFL1, ECT2, CNOT3, TUBGCP2, EARS2, ATIC, SPC24, ALG2, UTP15, RPL27, PSMB4, WDR43, CLTC, DYNC1I2, EMC7, DHX15, KRR1, IMP4, TPI1, TRPM7, RPL24, CPSF1,
SNRNP25, HAUS5, THAP1, ELP6, PGD, ALG1, COPB1, EIF5A, NSF, RPL3, RPS24, WDR5, ANAPC2, CDAN1, SEC13, CYCS, PHB2, POLD3, MARS1, SSRP1, DCPS, TRIAP1, RPS17, DYNC1H1, CNIH4,
LONP1, SLC25A19, POLR3F, PPA1, NUP85, CSE1L, NMNAT1, TUT1, NUP133, WARS1, PPAN, COPA, GPN1, URB1, HYOU1, PELO, UQCRH, RANGAP1, CDC5L, VARS1, RPF2, SNRPC, MED30, TBC1D3H, RUVBL2,
DHX37, BUB1B, ZMAT2, DHFR, ANKRD20A2P, UBTF, UBA2, PDCD2, SLC39A7, LSM7, WDR74, PTPN23, CCT2, ANAPC4, FCF1, HSPE1, EIF3B, TIMELESS, BUD31, FOXD4, RPTOR, RPS19, ELP3, NFS1, CHAF1A,
RPS27A, POLR2I, PSMB2, NOP10, PSMB6, MCM4, NSMCE1, INTS1, TBCD, FAM25G, RNPC3, JAZF1, NRBP1, ACTR8, CHCHD4, RPA3, SRBD1, CDC20, MVK, ATP6V1A, TARDBP, GSPT1, EP300, MCM6, POLE2,
CSNK2B, SNAPC1, IMPDH2, SNRPD3, FAU, ILF3, BRF2, GFM1, UBA3, PABPC1, PPIL1, PPCDC, COPS6, POLR2G, TSPYL5, SLU7, TAF1C, TFRC, KIN, HSPD1, SNW1, AFG2B, SLC20A1, SEC61A1, SRRM1,
TARS2, QARS1, ECD, EIF1AD, ZNF830, EIF5, SMC2, NDC80, VARS2, RPS28, NUP93, HGS, WNK1, USP36, RPE, TYMS, IPO11, RPA1, COPS5, GTF2B, POLD1, TOMM20, LSM8, SRP14, PPAT,
MYB, RPLP0, PSMC5, CIAO3, PRPF38B, SMC6, TRRAP, CAPZB, PSMD6, MAGOH, MCM7, DDX41, RSL1D1, CYC1, PRELID3B, NAA50, PDAP1, CPSF2, NSA2, RBBP5, SUCLA2, ATP6V1G1, TAF6, NAMPT, ACTR2,
DCTN5, SRSF7, PPP6C, USP5, PSMG4, IFITM2, AHCTF1, VMA22, PSMA7, RPL9, RPL38, XRN2, CHMP4B, SNRNP70, PGS1, INTS4, CCNK, TSEN54, CDK6, RBMXL1, PSMC3, CSK, RPS15, XRN1, HSPA5,
CHMP2A, ELL, NIFK, RFC5, RPS25, THG1L, NOP56, ZMAT5, NOL6, UBE2N, URM1, SNRPG, SENP6, RBM19, PHB1, DPH3, PAICS, INCENP, FBL, MRPS24, NUS1, RPL26, MED11, PES1, NMD3,
GARS1, MRPL39, ACO2, ARMC7, FIS1, RPL36AL, FDXR, BCS1L, UPF2, UQCRC2, TRAPPC11, CRCP, POT1, SUPT6H, COPG1, ACTR6, TRAPPC1, ARIH1, NOP2, RRS1, MTOR, DHX8, NOP16, EXOSC4, PKMYT1,
RPL32, TBCA, MRPL43, CENPW, DOHH, UTP20, PGAM1, RPS14, UPF1, ILF2, EPRS1, EIF2B2, DAD1, THOC7, POP5, RPL13, RPS23, DHPS, SCAP, TFB2M, VPS28, RPS8, POLR1E, ACTR10, XRCC6,
POLR2D, HNRNPL, RACGAP1, BRD4, NOL9, KRABD5, RFT1, PABPN1, GLRX5, CENATAC, TOP3A, CINP, WDR75, CDC37, GALP, MRTO4, SF3A3, SNAPC2, PKM, NAE1, RFC3, DMAP1, PRORP, WDR1, NHP2,
GEMIN5, TMA16, MRPS16, LSM3, SSBP1, PSMD3, ELP5, RPL7A, WDR24, WDHD1, EFTUD2, PPP1R12A, RPP14, URI1, MRPS21, MED4, RBBP4, RRP1, NOL10, SUPV3L1, TPT1, IMP3, MRPL12, BYSL, IPO7,
EEF1G, MAD2L1, COPS3, SPDYE1, RBM8A, GMPPB, FARS2, ATP6V0A2, CHERP, CEBPZ, SACM1L, RBM17, RPN1, PMPCA, POLR2C, GEMIN6, LTV1, RTF2, TRAPPC4, MRPS6, CENPK, MRPS14, EMC3, ORC6, SUPT16H,
RPL35, OIP5, RPL31, CPSF3, MCM2, SON, NOP9, INTS9, UMPS, YBX1, COPE, RAE1, IARS2, DCTN6, SRSF1, AQR, ZNF492, WDR7, MDN1, NOC3L, ATP6V1E1, RPL23A, SDHC, ARID3A, STX5,
RPL27A, PSMC6, WDR70, MRPL33, ZNF559, EXOSC5, MBNL1, QRSL1, RPS18, PFAS, HARS2, COQ4, CFAP298, SPCS2, GPN3, CDC73, PMPCB, RAD9A, RAD51, TNPO3, ZBTB11, PPY, CKAP5, PIK3C3, POLR2K,
POLR3E, ALG14, RBBP6, AARS2, KIF23, ATP6V1C1, MRE11, TICRR, CCT5, SNAPC4, ADSS2, MRPL55, TIMM9, ST20-MTHFS, MSTO1, RARS1, ARCN1, KAT8, SMC3, TAF2, SAP30BP, EEF1A1, EIF2B1, RPS12, RNASEH2A,
CPOX, NRF1, ZCRB1, H2BC11, CRNKL1, POLRMT, POLR1H, RPL37A, MEPCE, CHMP3, PDCD11, TTK, EIF4G1, NAA20, GET1, RPP30, MRPS23, AP2S1, RPAP1, SDHA, RPP40, ALG1L1P, PPARGC1B, DHX33, DARS2,
VIRMA, THAP11, SMG1, TTC4, EIF4B, SYF2, CHTF8, HNRNPC, HIRA, POLR3C, ADAT2, FARSA, PLRG1, ORC5, CIAO2B, ZBTB35, EIF3E, RCC1L, GNL2, DDX6, CAD, SBNO1, NUBP2, NBEAL1, MIOS,
ATR, ACLY, SLC7A6OS, POLD2, SLC25A26, PPIE, GTF2E1, SYMPK, NPLOC4, CCNA2, TICAM2, DDX24, NRDE2, NUP43, LETM1, GJA3, SPC25, PAM16, RPS5, WDR33, SFPQ, SPRTN, RARS2, EIF3D, MLST8,
CHORDC1, POLR2F, RPL15, PMF1, HMGCS1, SNF8, HNRNPM, LARS1, PSMD13, GMPS, GNL3, EBNA1BP2, PSMC1, PNPT1, PFDN6, SAP18, ETFB, HNRNPU, SDHAF2, PGM3, LSM4, UQCRB, TANGO6, AQP7, PMVK,
CHGA, SUCLG1, MFAP1, ALYREF, SCFD1, CDC7, HMGN2, COPZ1, GCLC, MRPS2, LIPT1, PSMC4, GFPT1, KAT5, GNB1L, UFD1, SNRNP27, TKT, EIF4G2, NSUN4, ABCF1, SF3B2, MTG2, EXOSC8, GATA3,
DDX42, CHMP5, TBL3, SF3B6, HAUS1, THOC5, PI4KA, IFITM3, XPO5, DPH6, TNNT2, H2BC13, RNMT, MBTPS1, NVL, UROD, MAT2A, MRPL23, MMS19, OR1J1, CDC6, MRPS12, FPGS, PSMD2, PSMD4,
VMA12, MIS12, MGAT1, H3C15, CEP131, MRPL10, OR8D1, SRP68, HEMK2, ANAPC1, NXF1, CDK9, GTF3C2, MRPL16, RPL36, PSME1, ROMO1, TCP1, SEPSECS, POLA2, GRPEL1, PTPMT1, PSENEN, PSMG3, CCT8,
CFAP20, PSMD1, XRCC3, PTCD3, MVD, NOTCH1, VRK1, MRPL20, PCID2, NOB1, SS18L2, RPLP1, PSTK, NUP214, MED7, TRMT61A, CTC1, NUP205, MNAT1, FDPS, MED22, TRA2B, TERF2, PPP1R8, LDB1,
RPS3, TXNL4B, POLR1F, WBP11, STN1, EEFSEC, DHX9, TRAPPC5, CWC27, SDC1, MRPL15, STRAP, XRCC2, GART, TWNK, BMS1, HMBS, TAF10, TPRKB, HJURP, COPS8, SMARCE1, SMG6, MRPL57, LSM6,
FNTB, PSMB7, ELAC2, DSCR4, TCOF1, UBE2L3, ZNHIT6, SKP1, EMC1, SMN2, TRAPPC8, MTHFD1, ZC3H18, MIS18BP1, PCBP1, CCND3, CSTF3, KRI1, TRIM28, MED18, RNASEH2C, MRPS27, MAU2, ORC3, IPO13,
DENR, DDX23, POTEG, LSM10, COX17, BORA, PWP1, H2BC14, TAF1B, PSMD11, DAP3, MCM3AP, DNLZ, YEATS4, ELP1, DPH1, TTF2, MRPL18, DOLK, AFG3L2, DARS1, OGDH, NLE1, PPIL2, EIF3M,
SUPT5H, TOMM40, DDX51, IK, PRPF4, PPP1R10, TTI1, CDT1, COA6, SMARCA5, TMEM258, SNUPN, SLC35G6, SOD2, SSB, NOL12, PPP1R7, DICER1, SRFBP1, SRSF11, PPA2, INTS5, SART3, RBM28, RPIA,
ATP5MF, SNAPC3, DLD, KCNK5, LSM11, MRPL47, COX5B, CBFB, CNN2, EXOSC6, SNRNP40, EFL1, PAXBP1, TRMT5, RPL30, DDOST, DDX19A, SMARCC1, PPP1R11, ELP2, RMP64, NAT10, MRPS25, C9orf78, FECH,
DDX20, VPS41, WDR3, CCNC, RBM48, CCDC159, GTF2H4, CCT6A, TOP1, PREB, YJU2B, OR5K2, SUGP1, GINS3, LSM5, TUBGCP3, EXOSC7, BRF1, SRP72, SEC61G, CSTF1, SHQ1, GCSH, HAUS6, PSEN1,
CUL1, MCM3, TIMM13, HOXD13, MRPL4, TSEN34, VMP1, MRPL32, TAF5, RBM33, NDOR1, RPS7, SURF6, COX6B1, TAF7, NUP88, MRPS22, MYO1H, NAPA, SET, EXOSC10, AURKA, GTF2H3, HSPE1-MOB4, COX5A,
GPX4, RIOK1, GRWD1, MED1, LSG1, XRCC5, DHX16, METTL1, ADAT3, MOCS3, INTS8, MRPL45, WDR4, SLC7A8, CMPK1, KIF14, ZNF207, METTL3, GPS1, PFN1, CHCHD1, EIF3G, DDX18, IYD, EIF4E,
CACTIN, VPS13D, ANAPC10, POLR2H, DDX39A, DIS3, GET4, RBM39, VPS51, EPN3, TFAM, RFK, PLK4, LRPPRC, BOP1, ERCC2, RMI1, NUDCD3, RFFL, VPS18, HEATR1, EIF6, CEP43, HSPA8, POP1,
HSCB, TBCC, EXOSC2, PAF1, MFN2, RPS3A, ATP6V1D, ARPC4, ZSCAN20, KTI12, LIAS, GTF3A, CUL2, VPS29, UQCRC1, NUP62, RPA2, ATF4, TUBA1C, PNKP, STX18, RARRES2, VHL, HAMP, H2AC13,
INS, RRN3, ZFP90, EIF2B4, CTU2, RPS2, GTF3C6, PRPF3, PSMC2, WASHC3, UTP23, LCN10, PARS2, NELFCD, COX6C, COPS4, CWC22, RAD51D, PCF11, RAB7A, TSG101, AGAP6, GTF2H1, H2BC4, MRPL53,
CIAPIN1, ALAD, RHOA, CENPS, PLEKHG3, CMTR1, PIK3CD, UTP11, MRPL38, MRPL41, SFSWAP, ERCC3, SKIC8, NRAS, OR10C1, CDC40, NOS1AP, MED10, OR1E2, GGTLC2, MED17, VPS35, MED26, ZC3H8, NPIPA5,
NPM1, PET117, VPS33A, NDC1, CTR9, TXNRD1, PSMD12, SDHD, GEMIN7, PPIL4, RBM25, COX7C, GOLGA6A, FASTKD5, GALE, GTF2H2C, THOC6, YAE1, NUBP1, PLA2G10, SRPRB, H3-3A, EIF3H, TIMM44, MCM10,
TUBGCP4, NOC2L, EXOC7, GTF2E2, CCNH, RPAIN, RPL17-C18orf32, SMG5, UQCRFS1, ARFRP1, TOPBP1, GTF3C4, EXOC3, CENPL, NFYC, RNPS1, NUCLEOLIN, RPL35A, DNAJC19, ESS2, NUP160, ZNF317, EP400, NSL1, VPS52,
USP39, MAD2L2, OR2T4, DCTN3, ARPC3, TTC1, SF3B1, NDUFAB1, RTEL1, CDK11A, PPP2R1A, GRAMD1A, WSCD2, NUMBL, RNF14, MRPS10, TMED8, SPCS3, PDSS1, NGDN, GSDMA, LENG8, UBAP1, RICTOR, ANAPC5,
RIPK3, POLR1G, EIF1, UBE2C, ARRB1, NOP53, ZNF236, NPHS1, TMED7, SETD1A, RCL1, OTOP1, TGFB1I1, SDAD1, WDR83, ZNHIT2, MRPL49, MED6, CENPA, USP8, TAF1A, COMMD3, SUMO2, COASY, SMC4,
POTEC, EPC2, ZNF254, NOP14, NOC4L, PPCS, GOSR2, H2AC6, U2SURP, MSI2, UBR4, ZNF253, DNAJA3, ZNF577, FH, INTS2, NELFE, RPS21, ZNF676, BANP, SNIP1, HLA-C, CADM4, MRPS11, ITGB7,
ZNF284, MRPL51, MRPL2, MRPL34, LCE1C, ERVW-1, NAA15, FDX1, RUNX1, RBAK-RBAKDN, INTS14, PTPA, EWSR1, RFC4, NBPF3, KCNC3, PNN, PPP2R3C, NUCKS1, UTP3, KLC2, GBF1, EIF2B5, THOC3, H2AC12,
H2BC3, OR4E2, PSTPIP1, TPR, OR7A17, ORC4, OR1D2, RPF1, TIPIN, LINC03040, SRP9, NDUFS5, ABCC3, UGP2, PHF12, MRPL14, SLC2A1, DCTN1, OR2T3, CENPH, DDX59, ARID1A, CARS2, OR51E1, RAD50,
ZNF728, MRPL13, ELOC, PI4KB, RTRAF, RAB1B, DPH2, CACNB3, GTF3C5, NCAPD2, TLN1, FAM32A, GEMIN4, TUBB8, TPX2, TMX2, HAUS8, H2AX, NUCB1, SMUG1, DLST, RPP38, MRPL17, TP53RK, CEBPA,
PYM1, ZNG1B, NCAPH, OVOL2, SRCAP, SIN3A, BHMT2, ACTR3, UFM1, TNNT1, WBP1L, YY1, CCDC86, RIOK2, MRPS7, MRPL48, SLC35B1, TUBA1B, ATP1B3, ACHE, ATP6V1H, MRPL22, ZNHIT3, TUBGCP5, SMC5,
RPAP3, LCE3C, UCN2, SYT1, THOC1, TSLIG1, TOE1, OR8A1, GAK, DNAAF10, PRRC2A, MRPS35, WASHC5, H2AC14, VPS45, RTTN, COPS2, LYZL4, ING3, HAUS3, SLC25A25, MTRNR2L1, BCL2L1, KMT2D, USPL1,
CENPT, MRPS5, WDR25, RRP7A, H2AC20, COG3, USP37, INTS7, MRPL54, COX16, MCMBP, GREM2, SCAF1, ATRIP, UNC45A, SEM1, SRP19, RGPD6, TRUB2, COQ5, MRPS34, THAP12, GFM2, ST6GALNAC4, SMARCA4,
SRRT, AAMP, WTAP, GPR20, GTF3C1, HS6ST3, CDIN1, HDAC3, RPL7L1, NELFA, PRR22, EEF2KMT, SUPT4H1, GYS1, PABPN1L, ANAPC13, RPL28, AK6, SRMS, CCDC144NL, TFIP11, MIPEP, ZNF217, TFB1M, STRN,
MED28, FMC1-LUC7L2, USP7, NSMCE3, PDCD7, LURAP1L, FAM86B1, HINFP, KDM8, DNAJB6, ANKS6, LRRC37B, SPDL1, MED9, KGD4, URB2, RBPJ, ZNF480, EIF5B, PCDH1, CENPP, ZNF574, NARS2, TPP2, OR7D4,
INTS15, CTNNBL1, PTBP1, GFER, SINHCAF, USH1G, MRPL36, FBXO5, MRPS26, PDPK1, EXOSC3, PMM2, COG2, INTS6, PRSS50, ATP6V0D1, DOLPP1, CMKLR1, LRRC37A3, CWC25, METAP2, GOLGA6L6, FNTA, CBX1, SGPP1,
FAM161B, COXFA4, WDR59, PRPF18, H2BC6, ESF1, H2BC15, UTP25, MAPKAP1, RNF40, SLC7A5, MRPS17, MED21, AGAP5, BTBD9, DPH5, TRIP6, DCTN4, OR1J4, PPIA, NOL11, AFG2A, ACTR1B, TMEM184A, DDX39B,
DCTN2, CCDC106, ODAD1, ZDHHC17, MPHOSPH10, RPUSD4, IPPK, SLC39A5, RNASEH2B, TAF1D, MYADM, SGSM2, RBBP8, TRMT6, EED, ZNF468, SEC16A, CFAP300, HCRTR1, CBLN3, CLDND1, ZNF335, PSMB1, RAD17, CPNE7,
MYBL2, RCOR1, OR13F1, E4F1, TAF8, COQ2, TCL1B, GABPA, DSN1, GGTLC1, RNF5, ZNF692, CCAR1, DHFR2, AMBRA1, EIF3F, ACTB, ARHGAP27, CPSF6, NFYB, TMED2, RPAP2, MRPL28, NOLC1, RGPD4,
GOLGA8K, STXBP1, OR2M3, MRPS9, NPIPA1, POLG, ALAS1, ZNF442, TMEM132A, HYPK, GPHRA, ARPC2, COX15, CDRT15P3, FXN, RANBP2, NIPBL, KRT10, MYT1L, FRG2, MYBBP1A, TEDC1, VPS72, SGF29, CEP68,
RPL34, MANF, NBAS, UTP18, EGLN2, C8orf44
